Organism: Homo sapiens
Source: Harmonizome dataset CM4AI KOLF21J CRISPRi Gene Perturbation Atlas
Set type: gene perturbation
Association: gene-gene perturbation associations by differential expression of gene A following perturbation of gene B
Measurement: gene expression by RNA-seq

Increased expression (226):
RPS14, CD6, AGTR1, INHBC, SOX1, VWA5B2, SACK1A, GPR52, DUXB, SLC46A2, HRH4, GJA3, GJA9, KLHL31, HHEX, OR2A25, RAET1L, RAET1G, HBA2, MS4A6E, CFHR3, MYT1L, RAX, PCDHB1, ELMO3,
ZNF556, C1orf141, LRRC61, TREML1, CRYGN, LBX2, B3GNT9, MYO1A, SPHK1, SUSD2, AANAT, CORO1A, TMEM151A, PGBDF, CNTNAP4, AMTN, CLEC19A, LRRC52, GDNF, MFAP5, GPR22, EVPL, COXFA4L2, WDR97, CFAP65,
CCDC9B, DEFB108B, ERVW-1, GBP4, GBP6, KY, YIPF7, GARIN1A, CFAP206, ODAPH, OR9H1, TEKTL1, FAM240A, LRRC8C-DT, CPNE8-AS1, IRF2-DT, CTXND1, SPAAR, ARMH2, OTOR, SLC1A7, ANO3, GJD2, GJD4, IFNL1,
GZMM, OVOL3, NPIPB9, CXCL16, MSX1, FAM43A, C9, PGA5, ABHD15, RPS5, BDKRB2, WNT16, DOK2, TSPAN1, ABCA9, GATA3, ZNF683, GDF6, IFIT2, GRM1, CLIC5, CDHR4, LRRIQ3, POU1F1, RNASE11,
TBC1D10C, SLC32A1, F2RL3, C2CD4A, CRHR1, GCOM1, ESYT1, CXCR5, CNTF, GRIN1, ZNF703, TUBA8, EDN3, GPR12, SERPINB12, C11orf91, TSLP, TEKT5, P2RX1, RBBP8NL, NLRP14, MSMP, ERVV-1, GPR150, HPGDS,
C10orf105, WNT4, GCNT3, PSG8, NCR3, ZIM2, ITGA11, GADD45G, BSPH1, ITGB3, ARL13A, TG, DMRT1, XIRP2, PRH2, CFI, FADS6, KCNJ10, SLC9C2, MMP13, THEM5, LRRC38, POU3F2, CIB3, AQP1,
KCNJ16, CARNS1, MT1A, CBFA2T3, C9orf57, TMEM132D, FXYD3, ESAM, CD3E, CLIC3, CLEC2B, NRGN, NLRP5, LPO, ANGPTL3, TSPAN32, CSF3R, STOML3, PARS2, WSCD1, ID3, SCRG1, LEKR1, MTRFR, SHOC1,
C19orf73, CXXC5, FRRS1, NOTCH2NLC, ZNF652, XDH, AR, TMEM158, KIAA0930, DNAH1, DHX38, ZNF446, SIN3B, MRPL4, RPS10, UBA2, TRIL, THOP1, CHRNB3, BRICD5, ZRANB3, SRGAP2B, KRT18, AUTS2, GCFC2,
PREPL, CPSF7, LTBP4, LYAR, TIMM29, TUBB, DCLK1, SELENOH, TSR2, EXOC3L2, SYT4, RAB3GAP2, APOBEC3F, ISOC1, APBB3, EIF3K, CPLX2, H2AC14, AKAP10, HINT3, TMEM69, GNB4, SLC13A4, TMEM45A, D2HGDH,
LIG1

Decreased expression (105):
PIK3R5, C22orf23, ELL3, ST8SIA6, WDR5B, SLC2A13, H2BC10, NTF4, CHRNA4, IPO13, SPMIP6, CPHXL2, VDAC3, POLR2E, RAB42, SPNS2, LIN7B, DNAJA4, PITX3, RAMACL, CBLIF, REEP1, CYP27B1, OR10A2, TMEM121,
DLX4, FAM131C, RGPD1, GATA2, NME3, TRPC6, AKR1C2, ANKRD42-DT, TRPM1, HSPA1L, RAD21L1, ADAM8, CCDC159, COX6A2, C2CD4D, B9D2, RNF128, HLA-G, ZNF843, MLIP, NCR3LG1, F10, BHMT, POTEJ, ZNF638,
CD164L2, CALCOCO2, BBS5, ALOX12, ZNF253, INSYN1, PAMR1, TMEM184B, MAGED1, SLC35G1, SH2D5, CCDC63, CBY3, DDX19B, SCNN1A, UBR4, CDC42SE1, CAB39L, EIF2B1, NUMA1, PCSK7, SRP19, RABEP1, PSMA6, FAAH,
C1orf54, ZBTB4, HAPSTR1, ERLIN1, AURKC, MYOM1, SCGB2B2, PCK2, NRXN1, TMTC1, HIBADH, MMAA, DUSP19, ECT2L, FAM229A, GEMIN6, DOK6, MON1A, SAAL1, LDLRAD4, FOXP1, MAP7, IRAK1BP1, ANKRD27, TSPAN18,
CMTM7, USP4, TMEM38A, PACSIN1, LSMEM2

Gene set: MICOS13
mitochondrial contact site and cristae organizing system subunit 13 (NCBI Entrez Gene Database, 125988)
